# PPARG DEFICIENCY MOUSE GSE23421 CREEDSID GENE 1231

Organism: Mus musculus
Source: Enrichr library TF Perturbations Followed by Expression
Set type: genes differentially expressed after knockdown, knockout, mutation or overexpression of the named gene
Resource: http://www.ncbi.nlm.nih.gov/geo/

Up-regulated or higher (246):
Acod1, Adam18, Adam8, Adamts4, Adamts1, Adm, Afg2b, Aif1, Alox5ap, Anxa8, Apoa1, Apoa4, Apobec1, Aqp4, Aqp8, Areg, Tat, Atf3, Atp12a, B3galt5, B3gnt5, B3gnt7, Bcl2l15, Bhmt2, Blnk,
C3ar1, Calhm6, Capg, Ccl11, Ccl2, Ccl20, Ccl7, Ccl8, Ccna2, Ccr1, Cd14, Cd38, Cdc6, Cdca5, Cdk1, Cdkn3, Cemip, Cenpe, Cfi, Cfp, Ch25h, Chrdl2, Chst4, Cks1b, Clec10a,
Clec4d, Clec4e, Clec7a, Cp, CSF2RBP1, Ctps1, Cxcl1, Cxcl10, Cxcl13, Cxcl2, Cxcl3, Cxcl5, Cxcl9, Cybb, Cyth4, Dapp1, Ddx3y, Depdc1a, Dnph1, Duoxa2, Ecscr, Egr1, Emb, Eme1, Ereg,
F13a1, Fam111a, Fcer1g, Fgd6, Fgf7, Foxm1, Fpr2, Fut2, Gas2l3, Gbp2, Gbp3, Gbp7, Gch1, Gem, Gna14, Gpr171, Gprc5a, Gpx2, Grem1, H19, Hcls1, Hif1a, Hk2, Hoxa9, Hoxb13,
Hsd3b2, Hspa1a, Hsph1, Icam1, Ifi209, Ifi44, Ifit2, Ifitm1, Igsf6, Il11, Il18, Il18bp, Il1b, Il1r2, Il1rl1, Il1rn, Il22, Il33, Il6, Insl5, Isg15, Isyna1, Itgam, Itgb2, Itgb8,
Junb, Kcne4, Kif20a, Lama1, Lcn2, Lgi2, Lgmn, LILRB1, Lilrb4a, Lrg1, Lst1, Ly6d, Ly86, Ly96, Maff, Mal, Map3k8, Mcm4, Mcub, Melk, Mfsd2a, Mki67, Mmp10, Mmp12, Mmp13,
Mmp3, Msl3, Myl7, Ncaph, Nfil3, Nlrc5, Nlrx1, Nr4a1, Ntn5, Nuf2, Olfml2b, P2ry10, Pdpn, Pilra, Pla1a, Pla2g2a, Pla2g2d, Pla2g5, Plet1, Plk1, Plod3, Pnpla7, Prc1, Prdm1, Prps2,
Prss27, Psat1, Ptgs2, Ptk6, Ptx3, Rab32, Ramp3, Rbp1, Rdh16, Reg3a, Rerg, Retnlb, Ripk3, Rps9, Rrm2, S100a14, S100a8, S100a9, Saa1, Saa2, SAA3P, Selenon, Selp, Selplg, Serpina10,
Serpine1, Serpine2, Sgo1, Sh3bp2, Shcbp1, Slamf8, Slc15a3, Slc1a1, Slc40a1, Slc5a9, Slc6a14, Slc7a5, Smpdl3b, Snapc1, Socs3, Spdl1, Spi1, Sprr1a, Srgn, St6galnac6, Stat1, Steap1, Steap2, Sting1, Stom,
Thbs1, Thbs4, Themis2, Tifa, Timp1, Lcp1, Trim10, Trim15, Tyrobp, Ubd, Ube2t, Unc5cl, Upp1, Uqcr10, Usp18, Utp20, Vars1, Wfdc12, Rad51, Zbp1, Zwilch

Down-regulated or lower (206):
Abcc2 Abhd1 Abhd3 Acaa2 Acer1 Acsf2 Adck5 Adig Adipoq Agmo Agtr1a Aldh1a1 Alpi Amn Amy1 Ank1 Anxa13 Aoc1 Aqp1 Aqp7 Arg2 Arhgap20 Atoh1 Atp2b1 B3galt2
B3gnt6 Bambi Bche C1qtnf3 Calcb Cat Cbr1 Cbr3 Cd177 Cda Cdk5rap1 Cdkn2b Ceacam18 Celf5 Cfd Cgref1 Chga Cidec Cimap1b Cldn5 Cldn8 Clec3b Clps Cox7a1 COX8BP
Cry2 Gip Cubn Cyp4b1 Cytl1 Dio1 Gpt Dpyd Edn1 Edn2 Ehhadh Entpd5 Ephx2 Faah Fabp1 Fam151a Fam43a Fam78a Fasn Fbp1 Ffar2 Fmo2 Fmo4 Fmo5 G0s2
G6pc1 Gclm Gpihbp1 Gstk1 Guca2b Hal Hdac11 Hmgcs2 Hoxd10 Hpgd Hsbp1l1 Igdcc4 Igfbp3 Iglc2 Igsf23 Il15 Immp2l Jchain Kcnj13 Klf15 L3hypdh Leap2 Lpl Lrat Macrod1
Maoa Maob Mfap3l Mme Mpst Mxi1 Mzb1 Naaladl1 Nat8 Neu1 Nts Nupr1 Ogn Oplah Orm1 Osr1 Osr2 Pck1 Pcolce2 Pcp4 Pcsk1 Pdk2 Pdk4 Phgr1 Pm20d1
Pnpla3 Pnpo Rbp4 Rbp7 Ppara Pparg Ppargc1a Ppfia3 Ppl Prap1 Prkg2 Prss23 Pmp22 Pycr1 Qpct Rab30 Rab4a Rasgef1b Reep6 Reg4 Retn Retreg1 Retsat Rgs13 Rgs17
Rnd2 S100g Scin Sct Sec14l2 Selenbp1 Sgk1 Shisa2 Slc10a2 Slc16a7 Slc22a3 Slc22a4 Slc25a45 Slc27a4 Slc2a2 Slc2a9 Slc30a10 Slc34a2 Slc35e3 Slc47a1 Slc51a Slc5a11 Slc5a6 Smpx Sst
Sult1a1 SULT1D1P Sybu Tbc1d24 Tcea3 Me1 Tesc Thrsp Tmem35a Tmem86a Tmem87a Tmigd1 Tmt1b Tnfrsf14 Tnni1 Tph1 Tppp Tppp3 TRA Triobp Trpm6 Tsku Ttc36 Txnip Ugdh
Ugt1a10 Ugt2a3 Unc5b Vnn1 Wipf3 Xist

Study: GSE23421
